# GSE216273,GSE216292 14 V 7 PALBOCICLIB HUMAN

Organism: Homo sapiens
Source: Enrichr library RummaGEO DrugPerturbations 2025
Set type: genes differentially expressed after treatment with a drug or compound
Resource: https://rummageo.com/

Up-regulated or higher (789):
AARSD1, ABCA5, ACLY, ACO2, ACSL4, ACSS1, ACVR1B, ADAMTS10, ADAMTS12, ADAMTS17, ADAMTS5, ADCK1, ADCY5, ADCYAP1, ADGRA3, ADGRL1, ADORA2B, AHCYL1, AKAP1, ALDH18A1, AMIGO2, AMN, AMPD2, AMPH, ANGPTL2,
ANKRD46, ANTXR1, AP3B2, APBB3, AQP12B, ARFGAP3, ARHGAP18, ARHGAP27, ARHGAP39, ARHGEF2, ARL17B, ARMCX3, ARSG, ASPDH, ASPHD1, ASPHD2, ATF7IP2, ATG2A, ATG9B, ATP1A4, ATP1B1, ATP2A3, ATP2B4, ATP5F1B, ATP6V0A1,
ATXN7L2, ATXN7L3, ATXN7L3B, AUTS2, B3GALNT1, B3GALT2, BAIAP2, BASP1, BBS1, BCAS3, BCL11A, BCL11B, BCL2L13, BDKRB1, BECN1, BICD1, BOD1, BRINP1, BTF3L4, BTG1, BTN1A1, C10orf53, C12orf42, C14orf132, C14orf39,
C15orf40, C1orf216, C1QTNF4, C22orf31, C22orf39, C3orf80, CACNA1B, CACNA1H, CACNB2, CALHM2, CALN1, CAMKV, CAPN9, CARMIL2, CASK, CAVIN4, CBLN1, CBX2, CBX8, CCDC127, CCDC149, CCDC169, CCDC177, CCDC43, CCDC88B,
CCDC92B, CD24, CDC42EP4, CDH5, CDIP1, CELF2, CELF6, CEMIP2, CEP290, CERK, CERKL, CES2, CFAP299, CHRDL2, CHRM4, CHSY3, CIART, CITED2, CKAP4, CLDN11, CLVS1, CLVS2, CNKSR2, CNTD1, CNTNAP2,
COASY, COL11A1, COL25A1, COLQ, CORO2B, COX11, CPEB1, CPLX1, CPLX2, CPSF1, CPT2, CREB3L4, CREBL2, CRMP1, CRYGD, CS, CSDE1, CSNK1E, CTDSP2, CTIF, CTNND2, CTPS1, CX3CR1, CYP26B1, CYP27C1,
CYTH2, DACH1, DAZAP2, DCAF12L2, DCAF4, DCBLD1, DCUN1D2, DDB1, DDN, DDR1, DDX1, DDX25, DDX3Y, DDX5, DECR1, DERL1, DESI2, DGAT2, DGLUCY, DHX35, DLGAP3, DLGAP4, DLL3, DLX4, DNAJC5G,
DOK5, DPF3, DPH1, DPH5, DPP6, DPY19L2, DPYSL4, DRC11, DTNBP1, DUSP28, EBF1, EEF2, EFTUD2, EIF1AY, EIF2D, EIF3E, EIF3H, EIF4A2, EIF4B, ELAVL2, ELOVL4, EMC2, EMID1, EPB41L2, EPB41L3,
EPHB6, EPM2AIP1, ERCC2, ETAA1, ETNK1, EVI5L, EVL, EYA2, F2R, F8A1, FAM117A, FAM117B, FAM13A, FAM162B, FAM171A1, FAM234B, FAM53C, FAM78B, FAM89A, FAM9A, FASN, FASTKD1, FBXO10, FGD4, FGF12,
FJX1, FLRT3, FSD1L, GABRB3, GALNTL6, GATC, GCHFR, GDAP1L1, GFRA1, GGT7, GID8, GKAP1, GKN1, GLI3, GLRA1, GLT1D1, GNMT, GNPDA1, GOLGA7B, GOLM1, GOPC, GPC2, GPC6, GPHN, GPR139,
GPR158, GPR19, GPR26, GPRC5C, GPRIN1, GPSM1, GPX7, GRB10, GRID1, GRIK3, GRIN2D, GRIPAP1, GRK2, GRK4, GRM4, GSC2, GSTM1, GSTM2, GTPBP1, H3-3B, HACD3, HDAC2, HEBP2, HEXD, HLTF,
HMGCR, HMGCS1, HPCA, HPDL, HRH3, HS3ST1, HS3ST4, HSF1, HYCC1, HYCC2, IFT38, IGDCC3, IGDCC4, IGF2BP1, IGFBPL1, IL17RA, IL4R, INA, INKA2, INSYN1, INTS10, IPO13, ITGA8, ITPRID2, JAKMIP2,
JAM2, JOSD1, KAT14, KATNB1, KCNB2, KCNF1, KCNG1, KCNJ12, KCNK2, KCNQ2, KCP, KCTD8, KDM4A, KDM4B, KHDRBS1, KIRREL2, KLC4, KLF14, KLF9, KLHL34, KLHL35, KRTAP10-2, L3MBTL3, LDB2, LDLRAD3,
LDOC1, LGALS12, LHX2, LHX6, LLGL1, LMBR1L, LMO4, LOXL1, LOXL3, LPIN3, LPP, LRATD1, LRIG3, LRP12, LRRC10B, LRRC8D, LRRN1, LSM14B, LTA4H, LTBP4, LY6E, LYSMD4, LZTS1, MAGI2, MAN2C1,
MAP7D2, MAPK8, MAPK8IP2, MAPK8IP3, MAPKAPK5, MAPRE2, MARVELD1, MAT2A, MBTD1, MED24, MEIOC, MEIS1, MEST, MEX3B, MFSD8, MGAM, MGAM2, MGLL, MINDY3, MIURF, MKS1, MLXIPL, MMD, MMD2, MMP24,
MOAP1, MOGAT3, MOSPD1, MPP2, MPPED2, MRFAP1L1, MRPL50, MRPS14, MRTFA, MSI1, MTDH, MTF2, MTSS1, MTURN, MVB12B, MVP, MXD4, MYCN, MYD88, MYOG, NACA, NALF2, NAP1L3, NAPB, NBAS,
NBR1, NCAN, NCKAP5L, NCOA4, NDRG4, NDUFA10, NDUFA9, NECAB3, NECAP1, NEDD4L, NELL2, NEUROD1, NEUROD2, NFATC1, NGRN, NHLH1, NHLH2, NHSL1, NHSL3, NISCH, NKAIN3, NKX2-4, NKX6-1, NLGN4X, NLGN4Y,
NLK, NMNAT2, NMT1, NOG, NOMO2, NPLOC4, NPTN, NPY1R, NPY5R, NR0B1, NR2F2, NRP1, NRROS, NSF, NTN4, NUDT11, NUMBL, NUTM2D, ODF2L, OGA, OLFM1, OS9, OSBPL1A, OSBPL5, OSR1,
OSR2, OXR1, P2RX5, PABPC1, PABPC5, PACSIN2, PAGE1, PALD1, PALM2AKAP2, PAPSS1, PAQR3, PARM1, PARP12, PAX1, PCDH8, PCED1A, PCMTD2, PCP4L1, PCSK9, PDE2A, PDHA1, PDLIM1, PDZD4, PELI2, PER1,
PEX5, PFKM, PHACTR1, PHF20, PHF21B, PHOX2B, PIK3R3, PITX1, PKIB, PKMYT1, PLA2G6, PLCL2, PLD6, PLEKHA1, PLEKHA5, PLEKHG4, PLEKHM1, PLOD2, PLPPR1, PLSCR5, PNMA1, PNMA3, PNMA6A, PNPLA3, PODXL2,
POLR3D, POLR3H, POTEA, PPFIA2, PPFIA3, PPP1R12A, PPP1R14A, PPP1R17, PRDM1, PRDM8, PREPL, PREX1, PRKX, PRNP, PROK2, PRPF38B, PRPF39, PRPF6, PRPH2, PRRG1, PRTFDC1, PRUNE2, PSPC1, PSTK, PTBP2,
PTDSS1, PTPN1, PUM1, PUS7L, PWWP2A, PWWP2B, PXMP4, PYDC1, PYROXD2, RAB34, RAB40B, RAB4A, RAI14, RAI2, RALYL, RAMP2, RASGRF2, RASL11A, RBFOX3, RBM10, RBM11, RBM18, RBM5, RBPJ, RCBTB1,
RCN1, RCOR2, RETREG3, RIN2, RIOX2, RNF11, RNF112, RNF114, RNF130, RNF139, RNF157, RNF217, RNF38, RPL3, RPS4Y1, RRAGD, RRP15, RSAD1, RSBN1, RTL10, RTL8B, RTN4R, RTN4RL2, RUNX1T1, RXRG,
SALL1, SARS1, SASH1, SATB1, SATB2, SCAMP1, SCG3, SCGB1D1, SCN11A, SCRT1, SCRT2, SDC2, SEMA4A, SEMA4F, SEMA6B, SEMA6D, SEMA7A, SEPTIN9, SERINC1, SERPINF1, SERPING1, SEZ6L, SGCB, SH3GL2, SH3GL3,
SHANK1, SHF, SHISA2, SHISA5, SHISA6, SIAH3, SIL1, SINHCAF, SIX2, SLAIN1, SLC12A7, SLC15A3, SLC16A1, SLC16A14, SLC16A7, SLC17A7, SLC17A9, SLC18B1, SLC19A3, SLC25A12, SLC25A37, SLC25A43, SLC29A4, SLC2A3, SLC35F1,
SLC38A2, SLC6A15, SLC6A3, SLC71A1, SLC7A14, SLC9A9, SLCO5A1, SLIT2, SLITRK1, SLITRK4, SMARCA4, SMG8, SMIM8, SMPDL3A, SNX12, SNX30, SORD, SOX11, SOX12, SPATC1, SPNS2, SPOP, SPTBN2, SPTBN4, SQLE,
SREBF2, SRPK1, SS18L1, SSBP3, ST13, ST3GAL1, ST6GAL1, ST6GAL2, ST6GALNAC5, ST8SIA4, STAG3, STAT3, STAT5B, STAT6, STK32B, STRADA, STX12, STX16, STX1A, STX1B, STX7, SUGCT, SULT4A1, SUPT3H, SYBU,
SYCP2, SYN1, SYNGR4, SYP, SYT1, TAB1, TAFA3, TAPBPL, TARS3, TBKBP1, TBL1Y, TCN2, TEF, TESC, TFDP2, THSD7B, TIGD1, TLL1, TMEM120B, TMEM132A, TMEM150A, TMEM164, TMEM167B, TMEM169, TMEM185A,
TMEM192, TMEM196, TMEM200A, TMEM271, TMEM8B, TMPRSS4, TMSB4X, TNFRSF21, TOMM20, TP53INP1, TP53RK, TPSB2, TPSG1, TRAPPC6B, TRIM4, TRIM44, TRIM54, TRIM71, TRIQK, TRMT9B, TRMU, TRPC4AP, TSC22D1, TSC22D2, TSEN2,
TSNARE1, TSPYL1, TSPYL4, TTC19, TTC3, TYW1B, UBA1, UBE2O, UGT8, ULBP1, ULBP3, ULK1, UNC5A, UQCC1, USP11, USP15, USP20, USP3, USP46, USP9Y, UTY, VASH2, VEGFC, VEZF1, VILL,
VIPR1, VSTM2A, VWA5B2, VWCE, WASF3, WIPI1, WNK4, WNT10B, WNT5B, XKR7, YIPF4, ZBTB18, ZBTB33, ZBTB47, ZC3H7B, ZC3H8, ZFAND1, ZFAND5, ZFP64, ZFY, ZFYVE27, ZIC3, ZNF311, ZNF385A, ZNF44,
ZNF512, ZNF517, ZNF677, ZNF692, ZNF697, ZNF703, ZNF71, ZNF783, ZNF785, ZNF793, ZNF883, ZNF91, ZSCAN18, ZSWIM3

Down-regulated or lower (1565):
AARS1, AASS, ABCA12, ABCB1, ABCB8, ABCD2, ABHD12, ABHD15, ABHD4, ABHD5, ACACB, ACBD5, ACCS, ACE, ACOT7, ACP3, ACSF3, ACTA2, ACTN1, ACTR2, ACVRL1, ADAM12, ADAM15, ADAM17, ADAMTS19,
ADAMTS3, ADAT1, ADCY8, ADD1, ADD3, ADGRE5, ADGRL2, ADGRV1, AFAP1L1, AGFG2, AGMAT, AGPAT3, AGTRAP, AHCYL2, AIDA, AIFM2, AKAP5, AKR1E2, ALDH1A3, AMT, ANGPT1, ANGPTL1, ANGPTL4, ANKIB1, ANKLE1,
ANKRD11, ANKRD18B, ANKRD30A, ANKRD44, ANKRD9, ANLN, ANP32E, ANPEP, ANXA5, ANXA7, AP5B1, APAF1, APEX2, APOB, APOBEC3C, APOC1, APOL2, APPL1, AQP10, ARAP3, ARF6, ARHGAP1, ARHGAP10, ARHGAP11A, ARHGAP19,
ARHGAP26, ARHGAP31, ARHGAP6, ARHGEF1, ARHGEF12, ARHGEF16, ARHGEF28, ARHGEF39, ARHGEF40, ARID5B, ARIH2, ARL6, ARMC9, ARMCX2, ARPC1B, ARSD, ARSK, ASAP2, ASB9, ASF1B, ASPM, ATAD2, ATAD3A, ATAD3B, ATF3,
ATG10, ATL3, ATMIN, ATOH1, ATP6V1E2, ATP7A, ATP8B3, AURKA, AURKB, AVEN, B3GALT6, B3GLCT, B3GNT5, B3GNT9, B4GALT1, B4GALT6, BACE1, BAIAP2L1, BARD1, BCAP29, BCAR1, BCAR3, BCL2L11, BEGAIN, BET1,
BIRC2, BLM, BMAL1, BMP1, BMP2K, BMP7, BMPR1B, BOC, BOLA2-SMG1P6, BRAT1, BRI3BP, BRIP1, BTBD3, BTN3A2, BTN3A3, BUB1, BUB1B, BUD13, C11orf21, C11orf96, C16orf86, C1GALT1, C1GALT1C1L, C1orf159, C1orf174,
C1orf226, C1orf74, C1QTNF1, C1QTNF5, C1QTNF6, C1RL, C21orf58, C5, C5orf34, CABCOCO1, CACNA2D3, CACNG8, CADM1, CALCB, CALU, CAP1, CARD9, CARHSP1, CASP2, CASP3, CASP6, CASTOR1, CAVIN1, CAVIN2, CBL,
CBLN2, CBLN4, CCDC126, CCDC15, CCDC152, CCDC33, CCDC71L, CCDC74A, CCDC74B, CCDC80, CCDC9B, CCL2, CCM2, CCNA2, CCNB1, CCNB2, CCNB3, CCNE1, CCNE2, CCNF, CCNYL1, CCP110, CCPG1, CD44, CDC20,
CDC25A, CDC25C, CDC42EP1, CDC42EP5, CDC45, CDCA2, CDCA3, CDCA4, CDCA5, CDCA7, CDCA7L, CDCA8, CDH11, CDK1, CDK10, CDK11A, CDK2, CDK2AP1, CDKL4, CDKN2C, CDKN3, CDPF1, CDR2, CDR2L, CDT1,
CDYL, CELSR1, CENPA, CENPE, CENPH, CENPI, CENPK, CENPN, CENPO, CENPU, CEP126, CEP164, CEP41, CEP43, CEP55, CEP57L1, CFAP184, CFAP45, CFAP46, CFAP77, CFAP91, CFLAR, CGN, CHAC1, CHAF1A,
CHAF1B, CHCHD3, CHEK1, CHMP1A, CHORDC1, CHPF, CHPF2, CHRNB1, CHST11, CHST12, CHST14, CHST3, CHSY1, CIP2A, CKAP2, CKAP2L, CLDN15, CLDN23, CLIC4, CLMP, CLSPN, CMC2, CMTM6, CNOT9, CNTN4,
COA1, COG4, COG5, COL3A1, COLEC10, COLEC11, COLGALT1, COX20, CPAMD8, CPEB2, CPED1, CPSF3, CPSF4, CPT1A, CREM, CRIP2, CRISPLD1, CRK, CROT, CRYBB3, CRYM, CSAG1, CSAG2, CSAG3, CSGALNACT2,
CSRP1, CTBP2, CTDSPL, CTNNAL1, CTR9, CTSV, CUX1, CUX2, CXCL10, CXXC5, CYB561, CYB561A3, CYBA, CYREN, CYS1, DARS2, DAXX, DBF4, DBH, DBNL, DBX1, DCK, DCLRE1A, DCPS, DDIAS,
DDIT4L, DDOST, DDX19A, DDX6, DDX60, DDX60L, DEK, DENND2B, DEPDC1, DGKK, DHFR, DHODH, DHX38, DIAPH1, DIAPH3, DIO3, DKK1, DKK2, DLAT, DLG1, DLGAP5, DNA2, DNAJC11, DNAJC15, DNAJC16,
DNAJC22, DNAJC9, DNALI1, DNMT1, DNPEP, DOK4, DONSON, DPAGT1, DPH6, DPM2, DPP10, DPY19L1, DRC1, DRC4, DRGX, DSEL, DSN1, DTX4, DUS4L-BCAP29, DUSP16, DUSP22, DUSP6, DYNC2I2, DYRK4, E2F2,
E2F7, E2F8, ECE1, ECT2, EDEM1, EDIL3, EDNRA, EEF1AKMT4-ECE2, EEIG1, EFCAB14, EFEMP2, EFHC2, EFHD2, EFR3A, EFS, EGFL7, EGFR, EHBP1, EHBP1L1, EHD2, EHD4, EHHADH, EI24, EIF2AK3, EIF2AK4,
EIF4EBP2, EIF4H, ELF4, ELMO1, ELOA, ELOVL1, EMC10, EMC8, EMILIN1, EML4, EMP2, ENDOD1, ENG, ENHO, ENOSF1, EOMES, EPB41L5, EPDR1, EPHA2, EPHB4, ERBB2, ERCC6L, ERI1, ERLIN1, ERLN,
ERO1A, ERVK3-1, ERVMER34-1, ESCO2, ESPL1, ESYT1, ESYT2, ETV4, ETV5, EVA1C, EVC2, EXO1, EXOSC10, EXOSC6, EXPH5, EXTL2, EZH2, F11R, F8A2, F8A3, FAABTP, FAF1, FAM110A, FAM111A, FAM111B,
FAM114A1, FAM120A, FAM120C, FAM167A, FAM174C, FAM222A, FAM234A, FAM50B, FANCD2, FANCG, FANCI, FAXDC2, FBF1, FBLN7, FBN1, FBXL18, FBXL3, FBXO45, FBXO5, FBXO8, FCMR, FCSK, FEN1, FERMT2, FEV,
FGF1, FGL1, FHOD1, FIGNL1, FIRRM, FKBP14, FLT1, FN1, FN3KRP, FOS, FOXC1, FOXI3, FOXJ2, FOXM1, FOXO3, FOXR2, FREM2, FSTL1, FTSJ3, FUCA1, FUCA2, FUZ, FYRD1, FZD1, G0S2,
GABARAPL1, GADD45B, GALE, GALNT1, GALNT6, GANAB, GANC, GAREM1, GAS2L1, GAS7, GASK1B, GATA2, GATA4, GBP2, GBP4, GBX2, GCNT4, GDF15, GEMIN8, GEN1, GGH, GGTA1, GINS1, GINS2, GJA1,
GK, GLB1L2, GLG1, GLMN, GLMP, GLYATL1, GMCL1, GMNN, GNA11, GNA12, GNAQ, GNB1, GNB2, GNB5, GNG11, GNG7, GNL1, GNPNAT1, GOLGA8N, GPC4, GPNMB, GPR108, GPR156, GPR157, GPR176,
GPR22, GPR68, GPRC5D, GPS2, GPX8, GRAMD1B, GRAMD1C, GRIP2, GRK1, GRM7, GSAP, GSN, GSPT2, GSTT2B, GTF2A1, GTF2H2C, GTPBP2, GTSE1, GXYLT1, H2AC19, H2AX, H2AZ2, H2BC11, H2BC12, H2BC5,
H3-7, H6PD, HACE1, HAPLN1, HAT1, HAUS2, HAUS8, HDAC8, HDAC9, HEATR5A, HELLS, HERC5, HERC6, HEY1, HIP1, HIRIP3, HIVEP2, HJURP, HLA-A, HLA-B, HLA-C, HLA-E, HMBOX1, HMBS, HMG20B,
HMGB2, HMGN2, HMGN5, HMMR, HNRNPA2B1, HNRNPF, HNRNPR, HNRNPUL2, HOXC11, HOXC5, HOXC6, HOXC9, HOXD11, HOXD13, HP1BP3, HPCAL1, HPCAL4, HPGD, HPS1, HPS3, HS6ST1, HS6ST2, HS6ST3, HSDL2, HSPA1A,
HSPA2, HSPB7, HSPB8, HTR1E, HTR2B, HUNK, HYOU1, IARS2, ICMT, IFNLR1, IFT56, IFT70A, IGFBP2, IGFBP3, IGFBP6, IGFLR1, IGSF8, IL10RA, IL13RA1, IL13RA2, IL20RA, IL34, ILK, INCENP, ING3,
INO80E, INPP5F, INSC, INSYN2B, INTS1, INTS11, IQGAP1, IQGAP3, IRF6, IRF7, IRS2, ISG20L2, ISLR, ISLR2, ISOC1, ITGA7, ITGB3, ITGB5, ITM2A, ITM2C, ITPR1, ITSN2, JAM3, JHY, JMJD8,
JPT2, KANK2, KARS1, KATNBL1, KBTBD7, KCND1, KCNH2, KCNJ8, KCNQ1, KCTD15, KDELR2, KDELR3, KIAA0040, KIAA0319, KIAA1671, KIAA2013, KIF11, KIF14, KIF15, KIF18A, KIF18B, KIF1C, KIF20A, KIF20B, KIF23,
KIF26B, KIF2C, KIF4A, KIF5B, KIFC1, KISS1R, KITLG, KLF11, KLHDC4, KLHL36, KLHL5, KNL1, KNSTRN, KNTC1, KRT10, KRT80, KTN1, LAMA1, LAMP1, LAMP5, LDLRAD2, LEF1, LENG9, LGALS1, LGALS8,
LGR5, LHFPL2, LHFPL3, LIMS1, LINGO4, LLGL2, LMBR1, LMCD1, LMF2, LMNA, LMNB1, LMNTD1, LMO1, LNX2, LOC102723407, LOXL2, LPCAT2, LRIG1, LRRC34, LRRC47, LRRC57, LRRC8A, LRRN3, LRWD1, LTBP3,
LTK, LUM, LUZP1, LYL1, LYN, LYPD3, LYPLA2, LYSMD3, LZIC, MAGEA10, MAGEA12, MAGEA2, MAGEA2B, MAGEA3, MAGEA6, MAGEC1, MAGEC2, MAGED1, MAGEH1, MAP10, MAP1LC3A, MAP3K1, MAP3K6, MAP4K2, MAP7,
MAP9, MASTL, MATN3, MBL2, MBNL3, MBOAT1, MBOAT2, MBTPS1, MBTPS2, MCM10, MCM3, MCM4, MCM7, MCM8, MCUB, MCUR1, MEF2C, MEIS2, MELK, MERTK, METRN, METTL2B, METTL3, MFAP2, MFN1,
MFN2, MGA, MGST2, MICALL2, MICOS10, MICOS10-NBL1, MIMS2, MLH3, MLLT1, MMP12, MMP2, MMS22L, MND1, MNS1, MOB3A, MOCOS, MOGAT1, MON1B, MOV10, MPP2, MPZ, MRAP2, MRC2, MRM2, MRTO4,
MSANTD2, MSL3B, MSRB3, MT1F, MT2A, MTA2, MTAP, MTFP1, MTMR10, MTMR11, MTNR1A, MTPN, MTUS2, MUL1, MXRA8, MYB, MYBL1, MYBL2, MYC, MYH13, MYH15, MYH9, MYLK, MYO19, MYO1B,
MYO1D, MYO1E, MYO5C, MYO9B, MYORG, MYRIP, NAB1, NADK, NALF1, NAMPT, NASP, NBPF1, NBPF10, NBPF15, NBPF3, NCAPD2, NCAPD3, NCAPG, NCAPG2, NCAPH, NCOA7, NDC80, NDE1, NDN, NDOR1,
NDRG2, NECAP2, NECTIN1, NECTIN2, NEDD1, NEDD4, NEIL3, NEK11, NEK2, NEURL1B, NEXN, NFATC2IP, NFE2L3, NFIB, NFKB1, NFKB2, NFS1, NID1, NID2, NIPAL3, NKAPD1, NLRX1, NMRAL1, NOC2L, NOD1,
NOL12, NOTCH2, NOTCH3, NOTCH4, NOVA1, NOX3, NOX4, NPAS2, NPAT, NPC2, NPFFR2, NPHP1, NPPC, NPTX2, NPY, NPY2R, NQO1, NR1H2, NR2F6, NRCAM, NRGN, NSD2, NT5C1A, NTF4, NTM,
NUB1, NUCKS1, NUDCD3, NUF2, NUMB, NUP205, NUP62CL, NUSAP1, NXT2, OAS1, ODAM, OIP5, OLFML3, OPRM1, OTOR, OTULINL, OXCT1, P2RX6, P2RX7, P2RY1, P2RY6, PABIR2, PABPC4L, PAFAH1B2, PAFAH2,
PALLD, PALM3, PALS2, PANK4, PAQR8, PARP4, PARVB, PBK, PBX3, PCBP3, PCDHA11, PCDHA12, PCDHA4, PCDHAC2, PCDHB3, PCDHB6, PCDHB9, PCDHGA7, PCDHGB7, PCDHGC3, PCGF5, PCLAF, PCNA, PCOLCE, PCSK7,
PCYOX1, PDAP1, PDE10A, PDE11A, PDE3A, PDGFRB, PDHX, PDIA4, PDIA6, PDK4, PDLIM3, PDLIM5, PDXK, PEA15, PEAR1, PFKFB2, PFKL, PGAP6, PHF13, PHF19, PHGDH, PHLDA3, PHLDB1, PHTF2, PI15,
PIAS3, PIDD1, PIGA, PIGM, PIGU, PIGW, PIK3R1, PIP5KL1, PIWIL1, PKMYT1, PKP2, PLAA, PLAAT3, PLAT, PLAUR, PLCB3, PLCD4, PLCE1, PLCXD3, PLEKHM2, PLIN2, PLIN4, PLK1, PLK4, PLOD1,
PLOD3, PLPP2, PMEPA1, PMFBP1, PMP22, PMS2, PNPLA4, PNPLA6, PNPLA8, PNRC2, POC1A, POGLUT3, POLA2, POLD1, POLD3, POLH, POLR2C, POLR2D, POMT2, POMZP3, PON2, POPDC2, POU3F2, POU3F3, PPFIBP2,
PPIC, PPIE, PPL, PPM1G, PPP1CA, PPP1R13B, PPP1R13L, PPP1R16B, PPP1R3B, PPP1R9A, PPP2R1B, PPP2R5A, PPP2R5C, PPP2R5E, PPP4R1, PRAME, PRC1, PRDM2, PRDM5, PRICKLE1, PRIM1, PRIMA1, PRKCQ, PRKD2, PRLHR,
PROX1, PRPS2, PRR11, PRR16, PRR18, PRR33, PRRT4, PRSS12, PRSS3, PRXL2B, PRXL2C, PSMA7, PSMB8, PSMC3IP, PSMD5, PSMD7, PSPH, PTBP3, PTEN, PTGER2, PTGR1, PTGS1, PTH2R, PTN, PTPMT1,
PTPN21, PUM2, PVR, PWWP3A, PXDN, RAB10, RAB1B, RAB27A, RAB31, RAB32, RAB33B, RAB35, RAB3IL1, RAB6C, RAB8A, RAB9A, RABGEF1, RACGAP1, RAD51, RAD51AP1, RAD54L, RALA, RAMP3, RAP2B, RARG,
RASA3, RASA4B, RASD2, RASEF, RASSF1, RASSF7, RASSF8, RB1, RBBP7, RBBP8, RBL1, RBM20, RBP1, RBPMS2, RCAN3, RCC2, RD3, RDX, RECQL4, REEP4, RELN, RER1, RET, REXO5, RFC2,
RFC5, RFLNB, RFWD3, RGL3, RGS16, RGS18, RGS5, RHBDF1, RHBDF2, RHOBTB2, RHOG, RIC8A, RIMS1, RIMS4, RIPK1, RNASEH1, RNF175, RNF216, RNF26, RNF32, RNPEP, RORA, RPA3, RPAP1, RPH3A,
RPP25, RRM1, RRM2, RRP36, RTBDN, RTKN2, RTL1, RTL5, RUMY2, RUMY4, RUSC1, S100A10, S100A11, S100A6, S1PR3, S1PR5, SACK1D, SAMD13, SAMD9, SANBR, SASS6, SCARA3, SCG5, SCN4B, SCN9A,
SDC1, SDC3, SDC4, SDF4, SEC14L2, SEC14L3, SELENOP, SEMA3A, SEMA3C, SEPTIN10, SERPINA5, SERPINB6, SERPINE1, SESN1, SETD9, SF3B3, SFMBT2, SGK1, SGMS1, SGO1, SGO2, SH2B1, SH2B3, SH3BGRL, SH3D19,
SH3GL1, SH3PXD2B, SH3TC1, SHCBP1, SHFL, SHOC2, SHQ1, SHROOM1, SIAE, SIMC1, SIPA1, SIPA1L1, SIRPA, SKA1, SKA3, SKI, SLBP, SLC10A3, SLC12A4, SLC16A13, SLC18A1, SLC19A1, SLC19A2, SLC20A1, SLC25A10,
SLC25A13, SLC25A15, SLC25A40, SLC26A5, SLC27A6, SLC2A12, SLC2A4RG, SLC35A4, SLC35B2, SLC35D2, SLC39A14, SLC39A8, SLC39A9, SLC46A3, SLC4A2, SLC66A1, SLC66A3, SLC71A2, SLC7A1, SLC8A3, SLF1, SLITRK6, SLX1A, SMARCA1, SMC1A,
SMC6, SMIM44, SMTN, SMYD2, SNAP23, SNTB2, SNX10, SNX3, SNX7, SNX8, SOAT1, SOAT2, SOCS3, SOS1, SP140L, SPA17, SPAG1, SPAG5, SPAG6, SPATA13, SPATA33, SPATA6, SPC24, SPC25, SPECC1,
SPIN3, SPIN4, SPPL2A, SPRED2, SPRY2, SPRY4, SPTB, SRGAP1, SRGAP2B, SRP54, SRPRA, SRRM1, SSBP2, SSH2, SSH3, SSU72, SSUH2, ST3GAL4, STARD8, STAT1, STBD1, STC2, STEAP1, STEAP2, STIL,
STK10, STK11IP, STK17B, STK24, STK26, STK35, STK39, STRA6, STT3A, SUCLG2, SWAP70, SYCP2, SYDE1, SYK, SYNE3, SYNJ2, SYNM, SYNPO2, SYPL1, SYT4, SYT9, SZRD1, TACC3, TAF1B, TAF1C,
TAF6, TAFAZZIN, TAGLN2, TAPBP, TBCCD1, TBX18, TBX3, TCF19, TCF7, TCF7L2, TDRD5, TDRD7, TEDC1, TEDC2, TEP1, TES, TFAP2B, TFB1M, TFPI2, TGFBR2, TGIF2LX, THAP10, THEM4, THSD4, THSD7A,
THY1, TICRR, TIGAR, TIMM10B, TIPIN, TIRAP, TJP1, TJP2, TK1, TLCD3A, TLE2, TLK1, TLN2, TLX1, TM6SF2, TMEM102, TMEM119, TMEM123, TMEM127, TMEM138, TMEM154, TMEM168, TMEM185B, TMEM209, TMEM229A,
TMEM250, TMEM255B, TMEM26, TMEM45A, TMEM51, TMEM63A, TMEM87A, TMEM87B, TMOD1, TMOD3, TMPO, TMT1A, TNFAIP6, TNFRSF10A, TNFRSF12A, TNFSF12, TNNT1, TNPO3, TNS2, TOP2A, TOR1AIP2, TOR1B, TP73, TPBG, TPM3,
TPM4, TPMT, TPST1, TPX2, TRAPPC12, TRIL, TRIM14, TRIM21, TRIM26, TRIM29, TRIM5, TRIM56, TRIM7, TRIP10, TRMT10A, TRMT6, TRMU, TROAP, TSLIG3B, TSPAN12, TSPAN8, TSPYL5, TTC7A, TTC8, TTK,
TUBA3E, TUBB6, TUBGCP3, TWIST2, TXNL4B, TYMS, TYRO3, UACA, UBA6, UBASH3B, UBE2C, UBE2D4, UBE2J2, UBE2QL1, UBE2T, UBE4A, UBIAD1, UBL3, UBR7, UBXN2A, UCK1, UFD1, UHRF1, ULK4, UNC13D,
UNC5C, URGCP, USP28, USP32, USP48, VAC14, VAMP3, VAMP5, VANGL1, VCAN, VEGFA, VGF, VKORC1L1, VPS26B, VPS39, VPS50, VSIG10, VSIG2, VSTM2L, VSTM4, VTI1B, VTN, VWA5A, WASF2, WASL,
WDHD1, WDR1, WDR55, WDR62, WDR76, WDR90, WEE1, WNT6, WRAP73, WSB2, WWC2, WWP2, XPNPEP2, XPR1, XYLT1, YAP1, YBX2, YKT6, ZBTB1, ZBTB20, ZBTB34, ZBTB38, ZC3HAV1, ZCCHC14, ZDHHC2,
ZDHHC23, ZDHHC7, ZFP1, ZFP3, ZFP92, ZFPM1, ZFX, ZIK1, ZKSCAN5, ZMAT3, ZNF106, ZNF114, ZNF185, ZNF214, ZNF233, ZNF239, ZNF257, ZNF354C, ZNF367, ZNF395, ZNF439, ZNF467, ZNF513, ZNF518B, ZNF556,
ZNF560, ZNF595, ZNF626, ZNF726, ZNF736, ZNF786, ZNF792, ZNF85, ZNF862, ZNF90, ZPR1, ZSCAN10, ZW10, ZWINT, ZXDA

Study: GSE216273, GSE216292
